Organism: Homo sapiens
Source: Enrichr library LINCS L1000 Chem Pert
Set type: genes differentially expressed after treatment with a drug or compound
Resource: https://clue.io/

Up-regulated or higher (133):
- CBLL1 (Cbl proto-oncogene like 1)
- NPM3 (nucleophosmin/nucleoplasmin 3)
- NPTX1 (neuronal pentraxin 1)
- RABEPK (Rab9 effector protein with kelch motifs)
- C11orf71 (chromosome 11 open reading frame 71)
- BTF3P11 (basic transcription factor 3 pseudogene 11)
- PTMA (prothymosin alpha)
- PTPRF (protein tyrosine phosphatase receptor type F)
- PTK2B (protein tyrosine kinase 2 beta)
- PROM1 (prominin 1)
- GAR1 (GAR1 ribonucleoprotein)
- GPR37 (G protein-coupled receptor 37)
- LAMB4 (laminin subunit beta 4)
- ZP2 (zona pellucida glycoprotein 2)
- PPP1R13L (protein phosphatase 1 regulatory subunit 13 like)
- ZNF148 (zinc finger protein 148)
- MAP4K1 (mitogen-activated protein kinase kinase kinase kinase 1)
- HADHA (hydroxyacyl-CoA dehydrogenase trifunctional multienzyme complex subunit alpha)
- BAX (BCL2 associated X, apoptosis regulator)
- DECR2 (2,4-dienoyl-CoA reductase 2)
- KAT6B (lysine acetyltransferase 6B)
- CRY2 (cryptochrome circadian regulator 2)
- ASRGL1 (asparaginase and isoaspartyl peptidase 1)
- HNF4G (hepatocyte nuclear factor 4 gamma)
- PPP2R2D (protein phosphatase 2 regulatory subunit Bdelta)
- IGLV6-57 (immunoglobulin lambda variable 6-57)
- CNMD (chondromodulin)
- C6orf62 (chromosome 6 open reading frame 62)
- ABR (ABR activator of RhoGEF and GTPase)
- INO80B (INO80 complex subunit B)
- CLEC16A (C-type lectin domain containing 16A)
- MATCAP2 (microtubule associated tyrosine carboxypeptidase 2)
- BSPRY (B-box and SPRY domain containing)
- PRCP (prolylcarboxypeptidase)
- KNL1 (kinetochore scaffold 1)
- NOTCH1 (notch receptor 1)
- GAPDH (glyceraldehyde-3-phosphate dehydrogenase)
- CCL25 (C-C motif chemokine ligand 25)
- CCKAR (cholecystokinin A receptor)
- NPAS2 (neuronal PAS domain protein 2)
- PIH1D1 (PIH1 domain containing 1)
- CCR9 (C-C motif chemokine receptor 9)
- HSP90B1 (heat shock protein 90 beta family member 1)
- UBQLN2 (ubiquilin 2)
- DICER1 (dicer 1, ribonuclease III)
- ARHGAP35 (Rho GTPase activating protein 35)
- HLTF (helicase like transcription factor)
- KCND2 (potassium voltage-gated channel subfamily D member 2)
- GUF1 (GTP binding elongation factor GUF1)
- HMGA2 (high mobility group AT-hook 2)
- ISYNA1 (inositol-3-phosphate synthase 1)
- RGS9 (regulator of G protein signaling 9)
- LAMA1 (laminin subunit alpha 1)
- CDC27 (cell division cycle 27)
- LGALS4 (galectin 4)
- ARHGAP28 (Rho GTPase activating protein 28)
- NPM1 (nucleophosmin 1)
- CMAS (cytidine monophosphate N-acetylneuraminic acid synthetase)
- NUDT21 (nudix hydrolase 21)
- CALHM2 (calcium homeostasis modulator family member 2)
- CCDC59 (coiled-coil domain containing 59)
- DTL (denticleless E3 ubiquitin protein ligase adapter)
- PPCDC (phosphopantothenoylcysteine decarboxylase)
- CD93 (CD93 molecule)
- IKZF1 (IKAROS family zinc finger 1)
- DCAF11 (DDB1 and CUL4 associated factor 11)
- CHD8 (chromodomain helicase DNA binding protein 8)
- HLF (HLF transcription factor, PAR bZIP family member)
- PPFIBP2 (PPFIB scaffold protein 2)
- FOXC2 (forkhead box C2)
- DDX31 (DEAD-box helicase 31)
- TMEM156 (transmembrane protein 156)
- EPS8L1 (EPS8 signaling adaptor L1)
- ANAPC5 (anaphase promoting complex subunit 5)
- NREP (neuronal regeneration related protein)
- NR3C1 (nuclear receptor subfamily 3 group C member 1)
- ZRSR2 (zinc finger CCCH-type, RNA binding motif and serine/arginine rich 2)
- NR2E3 (nuclear receptor subfamily 2 group E member 3)
- STUM (stum, mechanosensory transduction mediator homolog)
- TOX4 (TOX high mobility group box family member 4)
- CRTC3 (CREB regulated transcription coactivator 3)
- ITM2B (integral membrane protein 2B)
- HEMK1 (HemK methyltransferase 1, mitochondrial release factors N(5)-glutamine)
- PHGDH (phosphoglycerate dehydrogenase)
- NPHS1 (NPHS1 adhesion molecule, nephrin)
- CAP2 (cyclase associated actin cytoskeleton regulatory protein 2)
- IL27RA (interleukin 27 receptor subunit alpha)
- ERG (ETS transcription factor ERG)
- DGCR11 (DiGeorge syndrome critical region gene 11)
- GPR22 (G protein-coupled receptor 22)
- HACL2 (2-hydroxyacyl-CoA lyase 2)
- CCND1 (cyclin D1)
- MAPRE3 (microtubule associated protein RP/EB family member 3)
- DDX28 (DEAD-box helicase 28)
- KDM5B (lysine demethylase 5B)
- UTP14A (UTP14A small subunit processome component)
- NR0B2 (nuclear receptor subfamily 0 group B member 2)
- NPR2 (natriuretic peptide receptor 2)
- GLP2R (glucagon like peptide 2 receptor)
- ADH5 (alcohol dehydrogenase 5 (class III), chi polypeptide)
- HAVCR1 (hepatitis A virus cellular receptor 1)
- LAP3 (leucine aminopeptidase 3)
- CENPS (centromere protein S)
- AK2 (adenylate kinase 2)
- SLC27A3 (solute carrier family 27 member 3)
- HOMER2 (homer scaffold protein 2)
- ZNF839 (zinc finger protein 839)
- GP2 (glycoprotein 2)
- KCNN4 (potassium calcium-activated channel subfamily N member 4)
- ANXA11 (annexin A11)
- HSPH1 (heat shock protein family H (Hsp110) member 1)
- TBC1D1 (TBC1 domain family member 1)
- CD44 (CD44 molecule (IN blood group))
- NPTN (neuroplastin)
- MELK (maternal embryonic leucine zipper kinase)
- UBE2C (ubiquitin conjugating enzyme E2 C)
- RASGRP2 (RAS guanyl releasing protein 2)
- AASS (aminoadipate-semialdehyde synthase)
- IGHM (immunoglobulin heavy constant mu)
- PHKB (phosphorylase kinase regulatory subunit beta)
- SYTL2 (synaptotagmin like 2)
- PDE4A (phosphodiesterase 4A)
- OR10H2 (olfactory receptor family 10 subfamily H member 2)
- ADD3 (adducin 3)
- ZNF586 (zinc finger protein 586)
- AFF1 (ALF transcription elongation factor 1)
- UTP25 (UTP25 small subunit processome component)
- PPP1R12B (protein phosphatase 1 regulatory subunit 12B)
- CORO1A (coronin 1A)
- KIAA0894
- C1QA (complement C1q A chain)
- KIF18B (kinesin family member 18B)
- PRNP (prion protein (Kanno blood group))

Down-regulated or lower (91):
ABCG1, ADD1, ADO, AFM, AICDA, APPBP2, ARHGAP25, ARHGAP33, ASAP3, ATXN7L1, BCAT1, BCL6, BHLHE40, BPHL, BPIFA1, BUB1, CACNB1, CALM1, CCL5, CCND3, CCPG1, CDC14B, CDK1, CDK17, CHEK2,
CHL1, CLDN4, CLEC7A, CLPP, CLU, CNOT4, COL16A1, COL1A1, COMT, COPB2, CTNND1, CYP1A1, CYP20A1, DAXX, DLD, DNAJB1, DPF2, EBP, EIF5A, ENPP1, EXOC2, FAM114A2, GDPD5, GINS2, GNAT1,
GP2, GUSBP11, GYG2, H2BC8, HBB, HLA-DPA1, HLA-DRA, HROB, ICAM1, INTS15, JMJD6, KCNN2, KRIT1, LDAH, METRN, MYCBP, NALF2, NDUFS3, NGRN, NPRL3, NRXN2, PCM1, PEBP1, PGAP4, PIERCE1,
PNKP, POU4F2, POU4F3, RETREG2, RPL23AP7, RXYLT1, SOX11, SPDEF, STAT5B, TMEM109, TMEM230, TNFRSF4, TPD52L2, WNT7A, WSB2, ZNF443

Gene list: CPC010 A375 6H-mw-ras12-10.0
